BRD-A35338386_-666_MCF7_6.0_h_10.0_um
Homo sapiens, Harmonizome dataset LINCS L1000 CMAP Signatures of Differentially Expressed Genes for Small Molecules

Set type: small molecule perturbation
Association: gene-small molecule associations by differential expression of gene following small molecule perturbation
Measurement: gene expression by L1000 assay

Increased expression (12):
1060P11.3, CD44, CDH1, CDKN1C, CXCL12, DDX21, DOCK9, FGFR3, LUM, MAP7, RND3, TPD52

Decreased expression (9):
SLC16A7, VWF, DENND2D, IGFBP6, OLFM1, SPARC, GLUL, APOD, AKAP12
